10 Scn1B Layer Vi GSE128573 1
Mus musculus, Enrichr library RNAseq Automatic GEO Signatures Mouse

Study: GSE128573
Set type: genes differentially expressed between conditions of a GEO RNA-seq study

Up-regulated or higher (250):
A330017A19Rik, Abcc5, Abhd15, AC132444.6, AC149090.1, AC152063.15, Acin1, Acsbg3, Adamts10, Agap2, Ajm1, Akap13, Akap8l, Aldoc, Alk, Amdhd1, Amy1, Ank1, Ank2, Ank3, Ankrd11, Ankrd16, Anks4b, Ap5z1, Apc,
Arglu1, Arhgef1, Arhgef18, Arid5a, Armcx4, Atp11b, Bcl6, Bhmt2, Bin2, Bod1l, Bsn, Btg2, C1ql2, Cacna1e, Ccdc159, Ccdc57, Ccl21b, Ccn1, Ccnl2, Ccnt2, Cdh22, Celsr3, Cep250, Cers4, Chd2,
Chd3, Chst2, Chst8, Clasrp, Clmn, Cmya5, Cntnap5c, Col24a1, Col27a1, Col5a1, Cpeb1, Cplane1, Crocc, Csf2ra, Csmd2, Dapk2, Dclre1c, Ddhd2, Dgkg, Doc2g, Dpp7, Dst, Dtl, Dusp1, Dusp5,
Dvl1, Ecel1, Egr2, Elavl3, Elfn1, Eme2, Eml5, Fbf1, Fezf2, Flrt1, Flt3l, Fnbp4, Folh1, Fos, Fosb, Fyb1, Fyco1, Gan, Gas7, Gigyf1, Gm1043, Gm14325, Gm14412, Gm14416, Gm17131,
Gm17132, Gm19026, Gm19040, Gm20605, GM20721, Gm2163, GM21750, GM21897, Gm26992, Gm37515, Gm38317, Gm42927, Gm4841, Gm9726, Gpi-ps, Gpx4, Grik1, Grk3, Gtpbp8, Guf1, Gvin1, Havcr2, Hivep1, Hmbox1, Hrk,
Ift172, Il10ra, Inpp5j, Ints6l, Irf6, Junb, Kcnk6, Kcnmb4, Kcnt1, Kif5c, Kifc2, Kirrel2, Klhl38, Kmt2a, Kmt2d, Krabd3, Krt26, Leng8, Lin28b, Lrp1, Lrrc45, Lyrm9, Macf1, Map1a, Map2,
Map3k9, Mcmdc2, Medag, Mest, Mettl25b, Mettl27, Mllt6, Mt1, Mt2, Myh4, Myo9b, Mysm1, Nav3, Nbeal2, Ndst3, Neil1, Neurl3, Nktr, Arc, Nol3, Nr4a1, Nrsn2, Ntng1, Obscn, Optn, P3h3,
Pacsin3, Pcdh15, Perm1, Plch2, Plec, Plekha7, Plekhm2, Pnisr, Pnpla3, Pou2f2, Ppm1j, Ppp1r36dn, Pkd1, Prpf39, Prrc2c, Ptprt, Rab37, Rgs11, Rhot2, Rin1, Rpgrip1, Runx2, Ryr3, Safb2, Sbno2,
Scrg1, Sdk2, Sfi1, Sfswap, Sh2d1a, Shfl, Slc25a34, Slc2a5, Slc35e2, Slc39a2, Slf2, Snapc4, Snhg11, Speg, Sptbn4, Srcin1, Srrm2, Srsf5, Stac3, Stard9, Stx3, Sult1a1, Sult2b1, Szt2, Tagap,
Tbc1d9b, Tet2, Tial1, Tlr13, Tmem181b-ps, Tmem82, Tmf1, Tnfrsf25, Tnrc6a, Tox2, Traf3, Trank1, Trim41, Trim66, Tspoap1, Unc13c, Vwa5b2, Wdr97, Wsb1, Ypel4, Zbtb16, Zfhx2, Zfp512b, Zgpat

Down-regulated or lower (250):
Crtap, Ptger4, Hmgn2-ps1, C2cd2, Slc39a8, Alas2, Rarres2, Bace2, Scn1b, Nid2, Cyp2s1, Cald1, Kntc1, Gstm6, Lrrc9, Klf6, Mtfr2, Atp7a, Ednra, Aqr, Prelp, Kif2c, Vtn, Arhgap29, Zfp953,
Ect2, Kdelr3, Tex10, Abcb1a, Col18a1, Crb2, Slc13a3, Casq2, Slc26a7, Cavin1, Scpep1, Dusp2, Klhl1, Qtrt2, Ttc34, Fam117a, Tjp3, Mfap2, Atp2a3, Phldb2, Loxl1, Slc40a1, Mcm2, Exo5, Tubb6,
Kcnj2, Kpna2, Kctd12b, Cdc6, Rbl1, Mcm3, Cfap144, Smug1, Cdc20, Sinhcaf, Mex3c, Pclaf, Pdgfrl, Cast, Col9a2, Prr11, Ndnf, Slc16a1, Col5a2, Gper1, Psma8, Bmp6, Col1a2, Melk, Scnn1a,
Pcdhga2, Cd248, Fem1c, Ttc27, Cd93, Egln3, Ets1, Pcdh12, Htra3, Gm9797, Gmds, Lamb1, Snrpf, Scn7a, Hs3st3b1, Cfap70, Zfp111, Gng4, Kti12, Rgs8, Slc6a20a, Ccna2, H2az2, Adamts12, Nrp2,
Fstl1, Kif20a, Rrm2, AU021092, Layn, Gm3317, Thbs2, Ap1s2, Emid1, Foxc1, Aplnr, Cdca2, Npy1r, Wfikkn2, Bcam, Cdca5, Gm3164, Mrc1, Wdfy1, Ttk, Lrrc78, Gpc3, Ramp2, Cd109, Nid1,
Trmt1l, Cav1, Lipa, Afg2a, Emp1, Pfkfb3, Vwa1, Nup205, Ppp1r36, Vit, Lama4, Anxa1, Gm5537, Capsl, Egflam, Top2a, Nek2, Anxa5, Serpinh1, Ppat, Cnn2, Col4a6, Cdk1, Cped1, Pola1,
Il6st, Cd1d1, Lbp, Tfpi, Frem2, 4933415A04Rik, Vnn1, Cdh5, Itga1, Lman1, Csnk2a1-ps3, Mmp14, Zfp128, Cdkn2aip, Haus5, Fn1, Ccnd2, Ppp2r1b, Tgm2, Slc12a7, Colec12, Ptpro, Lrrk1, Col8a2, Hba-a2,
Cdk2, Flvcr2, Nmral1, Nos3, Anln, Sdc1, Gm14494, Pltp, Adh1, Ccnf, Angptl2, Eda2r, Anxa8, Gm7902, Anxa2, Zfp882, Col4a1, Slc22a8, Cp, Anpep, Chtf8, Ccnjl, Uba6, Aurkb, Virma,
Prkd2, Kdr, Jpt2, Lpar3, Kcnj8, Trp73, Ccnb1, Tpx2, Qars1, Cldn5, Sox18, Tie1, Ybx3, Clic1, Mcub, Aebp1, Sox7, Bgn, Klhl32, Zfp296, Xbp1, Slc38a3, Fzd7, Loxl2, Fbln5,
St6gal2, Gas2l2, Zic1, Mdfic, Col12a1, Slc38a5, Prc1, Slc19a1, Gm10557, Fzd6, Tbx18, Cdca8, Col4a5, Tshr, Slc16a9, Meig1, Arf6, Prnd, Tmem273, Tes, Adgra2, Dnaaf2, Igf2, Stc1, Col3a1
